Gene set: Ceforanide
Species: Homo sapiens
Database: Enrichr library LINCS L1000 Chem Pert Consensus Sigs
Set type: genes differentially expressed after treatment with a drug or compound
Resource: https://maayanlab.cloud/sigcom-lincs/#/Download

Up-regulated or higher (246):
SPAG16, GEM, SRGN, CYP24A1, LYPD1, CCL5, NAP1L1, PRKCQ, LBH, GZMB, GNLY, GZMK, NR2F2, PRF1, AKAP12, ROBO1, LEPROT, PDE10A, VIM, PDGFD, CRIP2, GOLGA8A, NDUFA7, CD8A, LMO2,
VCAM1, PDLIM3, MAF, PANK2, TARBP1, CCL21, ITGB3BP, MAFB, TESC, NPY1R, DLC1, LDOC1, MXRA7, CDC14B, PON3, AREG, TFPI, AMIGO2, PARP2, FN1, TSPAN8, OPN3, ABCC4, MNAT1, GLIPR1,
HPGD, UNC13B, PPP2R3C, TRIB2, SNRNP25, KRT23, IFI27, THY1, HMGCS1, DHCR24, S100A6, IGF1, DPYSL3, CADM1, THBD, LYZ, ZNF281, CXCL12, RNF144A, RGS1, TGFB2, ISLR, ETV5, DLK1, SNTB2,
IMPDH2, ITM2A, LAMP5, APOC1, PLN, SPARC, RNASE1, HBZ, MYLK, TM7SF2, PTGER4, PF4, PCDH9, PPP3CA, CRLF1, ALOX15B, CAPRIN2, ADGRF5, GREB1, ADAM19, FABP4, MAPK13, CNN3, COLEC12, DNAJA3,
PLS3, GPC3, SLC24A3, MGP, CPE, HOPX, PPOX, AKT3, WT1, PAM16, PCDH17, RPL36, TXN, MALL, ID4, PDE4D, UQCRB, UQCRH, ITGB1BP1, DHRS2, CXCL10, FBL, COL21A1, SIRT3, RPS17,
SFTPB, UCHL1, PTN, CTSW, CSRP1, KRT8, IL2RB, SLIRP, TMX4, MYH10, SNRPE, SATB2, PRKAR2B, MTERF3, BARD1, LXN, SOBP, ADO, LIMCH1, IGFBP5, PEG10, SNRPF, GNG11, KLRB1, IER3,
EFEMP1, ADGRL2, ANXA1, CD36, KRT18, ATP6V1D, DUSP5, ADARB1, IFNG, BEX3, CD320, C7, MLF1, DPAGT1, SFRP4, GUCY1A1, PLPP1, NOP56, VEGFC, PHLDA1, SMYD3, CYP51A1, TFPI2, PPBP, LGALS1,
PTPRM, DMTF1, CD200, IL7R, COL5A2, TARP, KLRK1, CAVIN2, PIGF, NR2F1, SQLE, SFTPA2, PEG3, THBS1, GZMA, PLGRKT, CDH2, LAPTM4B, TMED3, HBB, PDPK1, MICAL2, NELL1, KRT7, F2R,
SIX1, ACAT2, CCL19, GTF2H5, EFNB2, UPP1, NBL1, CSF2RB, MSMO1, BASP1, XCL1, RGS4, LMO3, NFIB, ALDOA, CXCL9, POLR3K, SPOCK1, GZMH, EMCN, CCN1, CNTN1, ALCAM, TIMM9, TRAPPC4,
PLAT, PDGFRA, TOX3, NCAM1, CD2, EGR2, SLC6A14, SLIT2, EVL, NEDD9, LMNA, CXCL14, CDH11, COL6A3, NXT1, G3BP1, ACSL5, CCL4, PSMA7, GNAI1, GBP1

Down-regulated or lower (246):
NFE2L1, WASHC4, PDZK1, STAM, PLCL2, CA2, CEPT1, ZIC1, LCN2, SORBS2, COL6A1, DNTT, YBX3, BHMT2, SLC3A1, ABHD17B, SIDT2, EIF2AK1, TNNC1, PCSK1, ARMCX1, EAPP, CFB, BIK, HBS1L,
NCK1, SDCBP, LTF, GAB2, TCN1, TNFRSF1A, RPS4Y1, LEFTY1, PUF60, ENPEP, CHEK1, VPS72, MYO5C, LOX, SCNN1A, EMX2, NDFIP1, TSPAN1, PPFIA1, ACKR3, RSF1, MAGEA6, MKNK1, MT1G, DAB2,
MME, PROM1, SLC1A3, CHD1, SLC2A10, LBP, YME1L1, IFI16, WSB1, MSRB1, SLC33A1, TRH, SORBS3, RGCC, NRCAM, TNS3, MAP7, FOLR1, CDIPT, UGT8, RCAN1, SERINC5, OLFM4, ACTC1, COPA,
PSAP, SLC67A1, CDK6, PTBP3, BID, RETREG1, ATP2A3, NUPR1, MT1H, GRB14, SLPI, DNAJB9, HK2, GALNT12, GFPT1, SLC39A14, CYB5R2, MAGEA3, CCDC86, SLC1A1, COL6A2, CNOT4, ASNS, DCUN1D1, F12,
UVRAG, EDEM1, AP5M1, CASP2, CRYAB, GAS6, RNF128, HMGCS2, HERPUD1, TSC22D3, ITPRID2, MOCOS, ASAP2, NAMPT, MLF2, CPT1A, SCRG1, GALNT7, HMOX1, ERAP1, TFF1, ACAP2, HSPA9, SLC2A3, LRRC31,
ETHE1, DLD, FOXD1, LASP1, CALML4, MT1E, HTATIP2, CLIC4, SLC12A7, SCGB2A1, ATP1A2, CD99, SLC39A4, ACSL1, GATM, TRAM1, DUSP11, SPINT2, ADA2, DHRS3, VNN1, MT1F, CHAC1, MYO1B, ZFP36L2,
GRINA, MYO5A, CALB1, ZFAND5, SLC2A5, CTSZ, PSAT1, SST, HMG20B, E2F8, PTER, OSR2, AOC1, PRSS21, CPD, CFD, GRK2, MFAP5, GLRX, WNT5B, CHI3L1, QPRT, TNIP1, SLC39A8, ITGA6,
DDIT4, PAK1, CRYBG1, KLHL24, TMEM45A, GSR, ADA, GPM6B, ASS1, MT1M, COMT, CDKN1B, STC2, PRTN3, FAM13A, GLUL, HOXB6, ANO1, STK26, PPFIBP2, EIF5, NEBL, SOD2, MAGEA4, ZNF586,
ADM, ARMCX3, SYPL1, DDIT3, GSTA1, MID1IP1, NMD3, FADD, TFF2, CXCL5, MED1, ST18, ARHGEF10L, ALOX5, IL1R2, TMEM176A, PERP, SLC38A2, ITGB4, HSPA6, MINK1, AZGP1, CLPX, RNF103, SLC7A5,
DIPK1A, CHI3L2, AGT, SIAH2, STEAP3, SEL1L3, GRIA2, WFDC2, MAGEA12, TRIM22, MAN1C1, PRAME, NREP, UCP2, BLNK, NNT, ZNF165, CASP10, HOXB7, IRAK3, PXDN
